Organism: Homo sapiens
Source: Enrichr library RNA-Seq Disease Gene and Drug Signatures from GEO
Set type: genes differentially expressed between conditions of a GEO RNA-seq study
Resource: http://www.ncbi.nlm.nih.gov/geo/

Up-regulated or higher (496):
ACACA, ACSL4, ADAM9, ADAMTSL4, ADAR, ADH5, AFAP1, AHCYL1, AHNAK, AHSA1, AKR1B1, ALDH18A1, ALDH7A1, ALDOA, AMOTL2, ANLN, ANP32E, ANXA2, ANXA5, ANXA6, AP2B1, APEX1, APLP2, APP, ARHGAP11A,
ARHGAP29, ARL6IP1, ARPC5, ARPP19, ARRDC3, ASXL1, ATF4, ATP1B3, ATP5F1A, ATP5F1B, ATP7B, AURKA, B2M, B4GALT5, BBX, BNIP3, BSG, BTF3, C1QTNF6, CALM2, CALU, CAPN2, CAST, CBS, CCDC47,
CCND3, CCNG1, CCNI, CCT3, CCT4, CCT5, CD24, CD55, CD9, CDC42, CDH1, CDK2, CDK7, CENPF, CEP85, CERS5, CILK1, CITED2, CKAP5, CKS1B, CLIC4, CLTC, CMTM4, CNN3, CNOT1,
CNOT6, COL12A1, COL21A1, CORO1C, CRIP1, CRISPLD2, CRKL, CSDE1, CTDSPL, CTNNA1, CTNNB1, CTNND1, CTSC, CTSV, CYFIP2, DAPK1, DDB1, DDIT4, DDX17, DDX3Y, DDX5, DESI2, DHCR24, DLX4, DNM2,
DPPA3, DSG2, DSP, DYNC1H1, ECT2, EEF1G, EEF2, EFNA1, EIF4A2, EIF4B, EIF4EBP2, ELOVL5, ENAH, ENO1, EPCAM, ERO1A, ERRFI1, ESRP1, F11R, FADS1, FADS2, FAM120A, FASN, FBLN1, FDFT1,
FGFR1, FKBP4, FLNB, FNBP1L, FNDC3B, FOSL2, FOXM1, FTH1, FUS, FXR1, G3BP1, GANAB, GARS1, GART, GHITM, GLDC, GLG1, GLUL, GM2A, GNB1, GPT2, GRB2, GTF2IP4, H3-3A, HACD2,
HADHA, HELZ, HIF1A, HINT1, HK2, HMGA1, HMGB1, HMGB2, HMGCR, HMGCS1, HMGN1, HNRNPA1, HNRNPA2B1, HNRNPC, HNRNPF, HNRNPK, HNRNPL, HNRNPR, HNRNPU, HP1BP3, HSP90AA1, HSP90AB1, HSP90B1, HSPA4, HSPA5,
HSPA8, HSPA9, HSPD1, HSPE1, HUWE1, IARS1, IARS2, IDH1, IGF2BP3, IGF2R, IGSF3, IL6ST, ILF3, INSIG1, IPO7, IQGAP1, ISYNA1, ITGA5, ITGA6, ITGB4, ITGB5, ITSN1, IVNS1ABP, JAM3, JPT2,
KDM3B, KDM5B, KHDRBS1, KIF20A, KLF13, KLHL24, KLHL5, KPNA2, KRT19, KSR1, KTN1, LAMA1, LAMB1, LAMC1, LAPTM4B, LARS1, LBR, LDHA, LDHB, LIMA1, LMAN1, LMNB1, LPCAT1, LRRFIP1, LSM14A,
LY6E, MAGED1, MAP4, MAP4K4, MARCKSL1, MATR3, MAZ, MDC1, MDH1, MGAT4A, MGST3, MKI67, MKRN1, MLEC, MMP14, MMP2, MORF4L1, MORF4L2, MPZL1, MT-CO1, MT-ND5, MTHFD2, MYH10, MYH9, MYL12A,
MYO1E, NAP1L1, NASP, NAV2, NBR1, NCAPD2, NECTIN4, NET1, NFE2L3, NME2, NONO, NPEPPS, NPM1, NR6A1, NRIP1, NUCKS1, NUP160, ODC1, OGT, OS9, OXSR1, PABPC4, PAICS, PAK2, PANK3,
PARP1, PCBP2, PDCD4, PDE4DIP, PDIA4, PDIA6, PEBP1, PERP, PFKP, PGAM1, PGK1, PGM1, PHGDH, PHKB, PIEZO1, PIK3CB, PJA2, PKM, PLS1, PLS3, PLXNB2, PPP1CC, PPP1R15B, PPP2R5A, PRC1,
PRDX1, PRDX3, PRKCSH, PRRC1, PRRC2A, PRRC2B, PRSS8, PSAP, PSAT1, PTBP3, PTK2, PTMA, PTPN11, PTPRF, PXN, QARS, RAB5B, RAB6A, RAB8B, RACK1, RAD21, RAD23B, RAD51C, RAPGEF2, RASGRF2,
RBBP4, RBMX, RCC2, RFK, RPL10, RPL10A, RPL12, RPL13, RPL13A, RPL14, RPL15, RPL18A, RPL19, RPL23, RPL24, RPL26, RPL27A, RPL29, RPL3, RPL30, RPL31, RPL32, RPL35A, RPL37, RPL37A,
RPL39, RPL4, RPL41, RPL5, RPL6, RPL7, RPL7A, RPL8, RPL9P8, RPLP0, RPLP1, RPS10, RPS11, RPS14, RPS15A, RPS16, RPS17, RPS18, RPS19, RPS2, RPS20, RPS23, RPS24, RPS25, RPS27,
RPS27A, RPS27L, RPS3, RPS3A, RPS5, RPS6, RPS8, RPSA, S100A10, S100A11, SACK1D, SARS1, SCARB2, SCD, SDC4, SEMA4C, SERF2, SET, SF3B1, SF3B3, SHISA5, SHMT2, SINHCAF, SKIC3, SKP2,
SLC16A1, SLC1A5, SLC25A3, SLC25A36, SLC25A6, SLC29A1, SLC2A1, SLC2A3, SLC38A1, SLC38A2, SLC44A2, SLC6A19, SLC7A5, SLC7A7, SMARCA2, SMARCC1, SNX2, SOAT1, SORT1, SOX4, SPAG5, SPIN1, SPINT2, SPTAN1, SPTBN1,
SREBF2, SRP9, SRSF11, SSB, SSBP3, ST13, ST6GAL1, STAU1, STC2, STMN1, STT3A, SUMO2, SUPT16H, SYNE2, TAGLN2, TANC2, TCF7L2, TEAD1, TET1, TET3, TFDP2, TGOLN2, THRAP3, TKT, TLN1,
TMBIM6, TMED10, TMEM123, TMEM167A, TMEM245, TMPO, TMSB10, TMT1A, TNFSF10, TOMM20, TOMM70, TOP2A, TOP2B, TOR1AIP2, TPI1, TPM1, TPX2, TRAM2, TUBA1B, TUBA1C, TUBB, TXNDC5, U2SURP, UBB, UBC,
UBE2H, UBQLN1, UBR4, UBXN4, UGP2, UQCRC2, UQCRH, VDAC1, WEE1, WNK1, WSB1, XPO1, XPOT, XRCC5, XRCC6, XRN2, YBX1, YBX3, YES1, YWHAE, ZNF395

Down-regulated or lower (496):
ABCF1, ABHD5, ABTB2, AC010970, ACTB, ACTG1, ACTN4, ACTR3, ADAM19, ADM, AFF1, AFF4, AGPAT5, AKAP13, ALAS1, AMD1, ANGPT4, ANKHD1-EIF4EBP3, AP2M1, AP3D1, APOA2, ARID1B, ARID3A, ARL4C, ARL6IP5,
ARL8B, ATF3, ATOSA, ATP10D, ATP1A1, ATP2B4, ATP6V0D1, ATP6V1A, ATXN2L, B3GNT5, BASP1, BCL9L, BHLHE40, BPGM, BRAF, BRD2, BRD4, C1orf115, C2orf72, CALR, CAMSAP2, CAPRIN1, CBL, CCNB1, CCNB1IP1,
CCNE1, CCR7, CD63, CDC37, CDC42SE1, CDC6, CDKN1A, CEBPA, CEBPB, CEMIP2, CEP170B, CGB3, CGB5, CGB7, CGB8, CHMP4B, CKMT1A, CKMT1B, CLDN4, CLEC1A, CLIP1, CLU, CNNM4, COBLL1, COL27A1,
COL4A1, COTL1, CPEB4, CPM, CRISPLD1, CRYBG1, CSF1R, CSF2RB, CSNK1A1, CSNK2A2, CSRP1, CTDSP2, CTSB, CTSL, CUL2, CYB5R1, CYP11A1, CYP19A1, CYRIA, DAG1, DDX21, DEK, DEPDC1B, DIP2B, DLG5,
DLX5, DNAJA1, DNAJB9, DNAJC3, DNM1L, DOCK4, DOCK9, DOP1B, DST, DUSP5, DVL3, DYNLL2, DYSF, E2F8, EAF1, EDEM1, EEA1, EEF1A2, EEIG1, EHD1, EIF1, EIF2A, EIF2AK1, EIF2B2, EIF3A,
EIF3B, EIF3C, EIF3J, EIF4A1, EIF4G1, EIF4G2, EIF5, ENG, EP300, EPAS1, EPB41L3, EPS8L1, ERBIN, ERC1, ERGIC2, ERLEC1, ERN1, ERVFRD-1, ERVV-1, ERVV-2, ERVW-1, ETF1, ETV4, EXPH5, EZR,
FAF2, FAM135A, FAM13A, FARSA, FBRS, FBXO32, FBXO45, FDX1, FEN1, FEZ2, FGD6, FHDC1, FIP1L1, FNBP1, FOXI3, FOXO6, FTL, GAB2, GALNT2, GAN, GAPDH, GAPVD1, GATA2, GCM1, GCNT1,
GDF15, GLCCI1, GLDN, GMPPB, GNE, GNL3, GOLGA4, GRAMD2B, GREB1, H1-0, H3-3B, HDAC5, HDLBP, HERPUD1, HES2, HEXIM1, HIC2, HMGB3, HMOX1, HNRNPAB, HOPX, HSD11B2, HSD17B4, HSPB8, HTRA4,
IER2, IER3, IFRD1, IL1RAP, IMPA2, IQANK1, IQSEC1, IWS1, JUP, KATNBL1, KCTD10, KHK, KIAA1671, KIF13A, KIF21A, KIF2A, KLF11, KLHL8, KRT18, KRT23, KRT7, KRT8, LAIR2, LCOR, LCP1,
LEP, LGALS16, LGMN, LIMK2, LIN28B, LMBRD2, LMNA, LMO2, LRRC59, LTN1, LYN, LYPD3, MAN1A2, MAP7D1, MARK2, MAST4, MCAM, MCUR1, MDM2, MED12L, MED13, MGAT1, MICALL1, MIDN, MINDY2,
MLLT1, MMP15, MSX2, MT-ATP6, MT-ATP8, MT-CO2, MT-CO3, MT-CYB, MT-ND1, MT-ND2, MT-ND4, MT-ND4L, MTATP6P1, MTM1, MTMR4, MTOR, MTUS1, MYOF, NAA15, NAA60, NABP1, NARS1, NCOA2, NCOA3, NEDD4L,
NEDD9, NEURL1, NFYB, NHSL1, NIBAN2, NID1, NIPA2, NLRP2, NOL11, NOP56, NOS3, NSF, NSUN2, NUCB2, NUCLEOLIN, NUFIP2, NUP50, NUPR1, NUS1, OAF, OSBPL11, OSBPL9, OSMR, OVOL1, P4HB,
PACSIN2, PADI1, PAK4, PAPOLA, PCTP, PDIA3, PDLIM2, PGF, PHC1, PHLDB2, PICALM, PIK3C2A, PIM3, PIP5K1A, PITPNB, PITX1, PLEC, PLEKHA2, PLEKHA6, PLEKHG3, PLIN2, PLPP3, PLTP, PLXND1, PMAIP1,
PPFIBP1, PPIP5K2, PPM1B, PPP1CB, PPP2CA, PPP4R3A, PREB, PREX1, PRKAG2, PRKCH, PRKCZ, PRPF8, PRR9, PRRC2C, PSMA7, PSMC4, PSMD2, PSME4, PTGES, PTP4A1, PTP4A2, PTPN21, PXDC1, QSOX1, RAB11FIP1,
RAB1A, RAB23, RAB31, RALB, RAN, RAP1B, RAPH1, RASAL2, RBM3, RBMS1, RDX, RGL2, RHOB, RHOU, RIPK2, RIPOR2, RNF103, RNF111, RP11-2C24, RPN2, RRAGC, RRBP1, RRM2, RYBP, S100P,
SAR1B, SDC1, SDC3, SEC23B, SEC24C, SEC61A1, SELENOT, SERP1, SERPINB6, SERPINB9, SESN2, SETD7, SF1, SFPQ, SFRP1, SGK1, SH3BP5, SH3PXD2B, SIN3B, SIPA1L1, SLAIN2, SLC20A1, SLC30A1, SLC31A1, SLC38A3,
SLC38A9, SLC3A2, SLC40A1, SLC43A2, SLC49A4, SLC4A2, SLC5A6, SLC7A8, SLTM, SMG7, SMPDL3B, SNX27, SOX13, SP6, SPARC, SPATA13, SPCS1, SQSTM1, SRP19, SRP68, SRPRA, ST3GAL4, STAT5B, STRAP, SUPT5H,
SUPT6H, SURF4, SYNJ1, SYNPO, SYVN1, TACC2, TBX3, TDRP, TEAD3, TENM3, TFAP2C, TFCP2L1, TFRC, TGFBR2, TGFBR3, TGM2, TIMM17A, TINAGL1, TLE3, TM9SF3, TMBIM1, TMEM214, TMTC3, TNFAIP2, TNFAIP3,
TNFRSF10B, TNFRSF1B, TNIP2, TNPO1, TNS3, TOB2, TOX4, TPM4, TPP2, TREML2, TRIB1, TRIP12, TRPV2, TSPAN14, TUBB3, TUFT1, TYRO3, UBA52, UBAP1, UMPS, USP16, UTP4, VASP, VGLL1, VKORC1L1,
VSIR, WDR1, WDR43, WFS1, WIPF1, WLS, XBP1, YTHDF2, YY1AP1, ZBED1, ZBTB38, ZC3H11A, ZC3H14, ZCCHC8, ZDHHC5, ZFHX3, ZFYVE26, ZNF292, ZNF439, ZNF672, ZNF750

Gene list: OVOL1 Trophoblast knockdown GSE66962
Study: GSE66962
